LJP008 A375 24H-entinostat-10
Homo sapiens, Enrichr library LINCS L1000 Chem Pert

Set type: genes differentially expressed after treatment with a drug or compound
Resource: https://clue.io/

Up-regulated or higher (166):
ACKR3, ASS1, ATF3, AVPI1, BAMBI, BASP1, C3, C7, CCN1, CCNA1, CD24, CD55, CDKN1A, CEBPA, CEMIP2, CHGB, CHIC2, CHMP1B, CITED2, COBL, COL14A1, CORO1A, CPA3, CREM, CRISPLD2,
CSRP1, CTH, CXADR, CXCL8, CXCR4, DDAH1, DNAJB1, DNAJB4, DNAJC6, DUSP5, EEF1A2, EFNB2, EIF5A, ENPP1, EPAS1, EPB41L4B, EZR, F2RL1, FCN3, FNBP1L, FOLR1, FOSB, G0S2, GADD45B, GAS1,
GATA3, GATA6, GOT1, GUSBP3, H1-2, H2AC6, H2BC12, H2BC12L, H4C8, HBB, HERPUD1, HEXIM1, HLA-DQA1, HMGCS1, HMOX1, HSPA6, HSPB8, ID2, ID3, ID4, IDS, IER3, IER5, IFI44L, IFI6,
IFIT1, IGHM, IGKC, IGKV4-1, IGL, IL7R, INHBB, INSIG1, ISG15, ITM2A, JUNB, JUND, KAZN, KIF2C, KLF10, KLF4, KYNU, LAMC2, LCN2, LEPROTL1, LGALS3, LGMN, LGR4, LHFPL6, LMO3,
LRP4, LUM, MAF, MAOB, ME1, MGST3, MID1, MLF1, MMP1, MSMO1, MYO10, NCALD, NEAT1, NFIL3, NGRN, NOSIP, NPC1, NR2F1, NR4A2, NR4A3, OLFM1, OPN3, OSR2, PALLD, PBXIP1,
PECR, PEG10, PEG3, PIK3C2B, PKP2, PLK2, PLS1, PMAIP1, PPP1R15A, PTN, RBP1, RGS16, RGS2, RHOB, RPS6KA2, RRAD, SAT1, SC5D, SCGB1A1, SGK1, SHC1, SLC30A1, SLPI, SORL1, SOX4,
SQSTM1, TAGLN, TBX3, TNFAIP3, TSPAN13, TSPAN7, TUBB2A, TYROBP, VAMP8, VPS37B, WFDC1, WFS1, XIST, YPEL5, ZFAND5, ZNF331

Down-regulated or lower (118):
- ACSL1 (acyl-CoA synthetase long chain family member 1)
- ADI1 (acireductone dioxygenase 1)
- AK4 (adenylate kinase 4)
- ANPEP (alanyl aminopeptidase, membrane)
- ANXA4 (annexin A4)
- APOBEC3B (apolipoprotein B mRNA editing enzyme catalytic subunit 3B)
- APOL3 (apolipoprotein L3)
- AQP9 (aquaporin 9)
- AZGP1 (alpha-2-glycoprotein 1, zinc-binding)
- BACE2 (beta-secretase 2)
- C2CD5 (C2 calcium dependent domain containing 5)
- CALML3 (calmodulin like 3)
- CAPN2 (calpain 2)
- CCNA2 (cyclin A2)
- CCND1 (cyclin D1)
- CCND2 (cyclin D2)
- CDC25A (cell division cycle 25A)
- CDK2AP1 (cyclin dependent kinase 2 associated protein 1)
- CDK4 (cyclin dependent kinase 4)
- CFB (complement factor B)
- COL4A2 (collagen type IV alpha 2 chain)
- CRTAP (cartilage associated protein)
- CRYAB (crystallin alpha B)
- CTSK (cathepsin K)
- CXCL14 (C-X-C motif chemokine ligand 14)
- DCK (deoxycytidine kinase)
- DCTD (dCMP deaminase)
- DDX3Y (DEAD-box helicase 3 Y-linked)
- DEK (DEK proto-oncogene)
- DKK1 (dickkopf Wnt signaling pathway inhibitor 1)
- DPP4 (dipeptidyl peptidase 4)
- DUT (deoxyuridine triphosphatase)
- EIF1AY (eukaryotic translation initiation factor 1A Y-linked)
- ERBB3 (erb-b2 receptor tyrosine kinase 3)
- FKBP10 (FKBP prolyl isomerase 10)
- FKBP11 (FKBP prolyl isomerase 11)
- FOSL1 (FOS like 1, AP-1 transcription factor subunit)
- FOXM1 (forkhead box M1)
- FSTL1 (follistatin like 1)
- FXYD3 (FXYD domain containing ion transport regulator 3)
- GBE1 (1,4-alpha-glucan branching enzyme 1)
- GSAP (gamma-secretase activating protein)
- GSTO1 (glutathione S-transferase omega 1)
- GTF3A (general transcription factor IIIA)
- GUCY1A1 (guanylate cyclase 1 soluble subunit alpha 1)
- GUCY1B1 (guanylate cyclase 1 soluble subunit beta 1)
- GUSB (glucuronidase beta)
- HDGFL3 (HDGF like 3)
- HLA-DQA1 (major histocompatibility complex, class II, DQ alpha 1)
- HLA-DQB1 (major histocompatibility complex, class II, DQ beta 1)
- HMGA2 (high mobility group AT-hook 2)
- HOXA10 (homeobox A10)
- HOXB2 (homeobox B2)
- HSD17B11 (hydroxysteroid 17-beta dehydrogenase 11)
- IFITM3 (interferon induced transmembrane protein 3)
- IGFBP2 (insulin like growth factor binding protein 2)
- IGFBP7 (insulin like growth factor binding protein 7)
- IRAK1 (interleukin 1 receptor associated kinase 1)
- ITGB5 (integrin subunit beta 5)
- JADE2 (jade family PHD finger 2)
- KAT2B (lysine acetyltransferase 2B)
- KRT14 (keratin 14)
- KRT5 (keratin 5)
- KRT6B (keratin 6B)
- LAMB1 (laminin subunit beta 1)
- LAMC1 (laminin subunit gamma 1)
- LTF (lactotransferrin)
- LUC7L3 (LUC7 like 3 pre-mRNA splicing factor)
- MAGEA3 (MAGE family member A3)
- MAGEA6 (MAGE family member A6)
- MAL (mal, T cell differentiation protein (MAL blood group))
- MCTP1 (multiple C2 and transmembrane domain containing 1)
- MECOM (MDS1 and EVI1 complex locus)
- MIA (MIA SH3 domain containing)
- MICALL1 (MICAL like 1)
- MLLT11 (MLLT11 transcription factor 7 cofactor)
- MME (membrane metalloendopeptidase)
- MOK (MOK protein kinase)
- NBN (nibrin)
- NETO2 (neuropilin and tolloid like 2)
- NID1 (nidogen 1)
- NME4 (NME/NM23 nucleoside diphosphate kinase 4)
- NNT (nicotinamide nucleotide transhydrogenase)
- OBSL1 (obscurin like cytoskeletal adaptor 1)
- PCLAF (PCNA clamp associated factor)
- PGM1 (phosphoglucomutase 1)
- PLOD2 (procollagen-lysine,2-oxoglutarate 5-dioxygenase 2)
- PLTP (phospholipid transfer protein)
- QDPR (quinoid dihydropteridine reductase)
- RAB13 (RAB13, member RAS oncogene family)
- RHOQ (ras homolog family member Q)
- SCUBE2 (signal peptide, CUB domain and EGF like domain containing 2)
- SERPINA3 (serpin family A member 3)
- SFRP1 (secreted frizzled related protein 1)
- SLC16A1 (solute carrier family 16 member 1)
- SLC16A3 (solute carrier family 16 member 3)
- SLC5A6 (solute carrier family 5 member 6)
- SNX10 (sorting nexin 10)
- SORBS3 (sorbin and SH3 domain containing 3)
- SPARC (secreted protein acidic and cysteine rich)
- STAG2 (STAG2 cohesin complex component)
- STMN1 (stathmin 1)
- TCN1 (transcobalamin 1)
- TF (transferrin)
- TFF1 (trefoil factor 1)
- TIMM17B (translocase of inner mitochondrial membrane 17B)
- TLCD3A (TLC domain containing 3A)
- TLR4 (toll like receptor 4)
- TP53 (tumor protein p53)
- TSPAN6 (tetraspanin 6)
- TSPYL5 (TSPY like 5)
- TUSC3 (tumor suppressor candidate 3)
- TYMS (thymidylate synthetase)
- UBE2A (ubiquitin conjugating enzyme E2 A)
- VBP1 (VHL binding protein 1)
- WSB2 (WD repeat and SOCS box containing 2)
- ZEB1 (zinc finger E-box binding homeobox 1)
- ZNF512B (zinc finger protein 512B)
